Organism: Homo sapiens
Source: Harmonizome dataset LINCS L1000 CMAP Signatures of Differentially Expressed Genes for Small Molecules
Set type: small molecule perturbation
Association: gene-small molecule associations by differential expression of gene following small molecule perturbation
Measurement: gene expression by L1000 assay

Increased expression (182):
1060P11.3, ADGRG6, ADM, AHSA1, AKR1C1, AKR1C2, AREG, ASNS, ATF1, ATF3, ATF4, ATP1B1, AVPI1, BAG3, BTG1, C6orf62, CACYBP, CAPN2, CASP7, CAV1, CAV2, CCN1, CD55, CDH19, CDKN1A,
CEMIP, CEMIP2, CHAC1, CHORDC1, COL11A1, COL5A2, COL6A1, COMP, CTH, CTSL, CYP1B1, DCN, DDIT3, DDIT4, DNAJA1, DNAJB1, DNAJB2, DNAJB4, DNAJB9, DSP, DUSP1, DUSP5, EGR1, EGR2, EGR3,
EIF5, EIF5A, EMP1, FADS3, FHL2, FLRT3, FN1, FOS, FOSL1, G3BP1, GABARAPL1, GCLM, GCNT3, GDF15, GEM, GPC1, GPR137B, GPRC5A, GULP1, H2AC6, H2BC12, H2BC12L, H2BC5, HERPUD1, HMOX1,
HOXB6, HOXB7, HPGD, HSP90AB1, HSPA1A, HSPA6, HSPB1, HSPD1, HSPE1, HSPH1, HTATIP2, IER2, IER5, IFRD1, IL18, IRS1, ISG20, JMJD6, JUNB, JUP, KLF10, KLF4, KLF9, KRT6A, KRT6B,
KYNU, LGALS8, MAFF, MAP1LC3B, MAPK1IP1L, MBNL2, MCL1, ME1, MIR22HG, MORC4, MRPL18, MTUS1, NAB2, NEAT1, NEDD4L, NEDD9, NFIL3, NLRP2, NR1D2, NR4A1, NR4A3, NRCAM, NRIP1, OGT, P4HA2,
PAPSS2, PHLDA1, PHLDA2, PLAGL1, PLIN2, PLOD2, PMAIP1, PPP1R15A, PRAME, PRNP, PSAP, PSAT1, PTER, PTP4A1, RAD23B, RHOB, RIOK3, RND3, S100A10, S100A2, S100P, SERPINB1, SERPINB5, SERPINB9, SERPINE1,
SERPINH1, SLC3A2, SLC7A11, SLC7A7, SNAI2, SPAG9, SQSTM1, STEAP1, STIP1, SULT1C2, TBX2, TCEAL9, TMSB15A, TNFRSF12A, TPBG, TPD52, TPD52L2, TRIB1, TRIB3, TSPYL5, TUBB2A, TXNRD1, UBE2B, UFM1, UPP1,
WARS1, XBP1, ZBTB10, ZBTB38, ZFP36, ZFP36L2, ZNF274

Decreased expression (65):
- AKAP8 (A-kinase anchoring protein 8)
- ARHGEF6 (Rac/Cdc42 guanine nucleotide exchange factor 6)
- CXADR (CXADR cell adhesion molecule)
- AURKB (aurora kinase B)
- KCNMA1 (potassium calcium-activated channel subfamily M alpha 1)
- SPARC (secreted protein acidic and cysteine rich)
- SUV39H1 (SUV39H1 histone lysine methyltransferase)
- CD36 (CD36 molecule (CD36 blood group))
- CST3 (cystatin C)
- PGLS (6-phosphogluconolactonase)
- ITM2A (integral membrane protein 2A)
- LRP8 (LDL receptor related protein 8)
- S100A8 (S100 calcium binding protein A8)
- MRPL34 (mitochondrial ribosomal protein L34)
- SCAND1 (SCAN domain containing 1)
- GPX1 (glutathione peroxidase 1)
- TMT1A (thiol methyltransferase 1A)
- ASCL1 (achaete-scute family bHLH transcription factor 1)
- SORL1 (sortilin related receptor 1)
- TRIM14 (tripartite motif containing 14)
- SLC19A1 (solute carrier family 19 member 1)
- GPM6A (glycoprotein M6A)
- CPA3 (carboxypeptidase A3)
- ATP5F1D (ATP synthase F1 subunit delta)
- PLEKHJ1 (pleckstrin homology domain containing J1)
- TRIB2 (tribbles pseudokinase 2)
- SPON1 (spondin 1)
- ATP6V0E2 (ATPase H+ transporting V0 subunit e2)
- GRWD1 (glutamate rich WD repeat containing 1)
- KANK1 (KN motif and ankyrin repeat domains 1)
- RBP1 (retinol binding protein 1)
- GTF3A (general transcription factor IIIA)
- KIF2C (kinesin family member 2C)
- B3GNT1
- VIM (vimentin)
- GSDME (gasdermin E)
- TIMM13 (translocase of inner mitochondrial membrane 13)
- ARHGDIB (Rho GDP dissociation inhibitor beta)
- H4C3 (H4 clustered histone 3)
- RGS5 (regulator of G protein signaling 5)
- SLC25A15 (solute carrier family 25 member 15)
- NFIB (nuclear factor I B)
- GINS1 (GINS complex subunit 1)
- NUDCD3 (NudC domain containing 3)
- PDGFA (platelet derived growth factor subunit A)
- CCDC85B (coiled-coil domain containing 85B)
- TNFSF10 (TNF superfamily member 10)
- VSNL1 (visinin like 1)
- CCNA2 (cyclin A2)
- LAMP5 (lysosome associated membrane protein 5)
- A2M (alpha-2-macroglobulin)
- HCP5 (HLA complex P5)
- GTSE1 (G2 and S-phase expressed 1)
- RPIA (ribose 5-phosphate isomerase A)
- PSMB8 (proteasome 20S subunit beta 8)
- SOX4 (SRY-box transcription factor 4)
- NME4 (NME/NM23 nucleoside diphosphate kinase 4)
- PEBP1 (phosphatidylethanolamine binding protein 1)
- WFS1 (wolframin ER transmembrane glycoprotein)
- NDUFA3 (NADH:ubiquinone oxidoreductase subunit A3)
- NREP (neuronal regeneration related protein)
- LRIG1 (leucine rich repeats and immunoglobulin like domains 1)
- KIF18B (kinesin family member 18B)
- POLR1C (RNA polymerase I and III subunit C)
- CCNF (cyclin F)

Gene list: BRD-K68548958_-666_SW620_6.0_h_20.0_um
